Organism: Homo sapiens
Source: Harmonizome dataset LINCS L1000 CMAP CRISPR Knockout Consensus Signatures
Set type: gene perturbation
Association: gene-gene associations by differential expression of gene A following perturbation of gene B
Measurement: gene expression by L1000 assay

Increased expression (247):
SSBP2 PEG10 CLEC2B IFI27 IFI44L LAPTM4B FABP5 RGCC ALOX5 S100A9 PDGFC HSPB1 RALB ID3 CAV1 NFATC3 C1QB VSIG4 S100A2 BAG2 BMP4 TM4SF1 ARPP19 TGFB3 ARL4A
AKR1C3 C1QA EMP1 DKK1 IFI6 CITED2 HSPA1A SFN ITM2A SLPI GJA1 CD55 AKR1C2 ALOX5AP BST2 KRT16 IFI44 STXBP2 ID1 SERPINB2 H2BC5 KRT10 PSMD10 SGCE STOM
CD163 RGS2 GCH1 RNASE1 CTSG CAV2 VWF GNAI1 MALL CXCL14 DYNLL1 AQP3 CA12 CYBRD1 CNN3 CFB MYO1B AKR1C1 PDLIM1 ADGRG2 RIT1 FABP4 TRAM1 CLDND1 REEP5
CD69 SPRR1B IL13RA2 TPSAB1 F2RL1 GMFG AMH CD59 DAPK1 UBE2E3 CDKN2C CAPRIN1 SPRY1 BTG3 RPS5 CD14 DYSF ISG15 DNAJA1 CHAC1 PLK2 KRT6A CD36 S100A8 RHOB
DMAC2L GPM6B EGR1 IQGAP2 TMEM185B HSPE1 COMMD3 INHBB KLF10 OAS2 LGALS8 PSMD4 IFIT1 FGF13 MRTFB PPT1 TUBB2A TMSB15A H2BC12 MX1 TMEM135 MS4A4A ADH5 ASNS JMJD6
JPT2 CRABP2 IRF7 GIMAP6 KPNA2 RAPGEF2 TFPI2 MRPS16 RNPS1 SPATS2L CHI3L1 ME2 STAB1 DCLK1 PTP4A1 HIPK3 CDA FAM117A TNFSF10 SSX1 CGGBP1 KRT1 SELENOP MARCHF7 SGCB
RDX PFN2 MAGEA3 PPL PLIN2 EDN1 PRG2 IFITM2 LEF1 MRPS30 CNTN1 TGFBR2 CLEC3B MGP SAP30 CHMP5 EFEMP1 PMAIP1 MFAP4 ADGRF5 CRYAB KRT6B FOXD1 COLEC12 TMEM140
AHNAK2 PLK1 BMI1 EIF1B CD34 RAB1A TMEM45A CEL DLEU1 FKBP11 MMD NAMPT GSTA4 FRS2 RPS6KA3 ELL2 RCHY1 UCHL1 TAF9B CXCL10 ELMO1 KRT14 NPY SST BTK
MET LYPD1 TDO2 BHLHE40 ANKRD17 NCF4 HP ABCG1 DEFB1 IFITM1 SKP1 ZDHHC11 TSPAN7 RANBP9 HP1BP3 RRS1 PRDX4 RASA1 EXOC5 RHOA ATF3 ERG AKR1B10 GULP1 ADIRF
ZFP36 PAICS FCGR2A SERTAD2 TCF12 RRAGD EIF5 ANOS1 COMMD10 MAGED1 SIX1 CBX1 FRMD4B SPRR2B MECOM H2BC9 RPS26 CTSC TSKU NEBL AMOTL2 NDUFAF4

Decreased expression (250):
EEF1A2, TFF1, SRC, EIF5A, OLFM4, PROM1, TMEM158, MSMB, CXCL5, TFF3, LYN, CXCL12, GABRP, METRN, SFRP1, KCNJ16, CEMIP, ADO, QPCT, CTBP2, OLFM1, SFRP4, COQ8A, HERPUD1, BHLHE41,
COL10A1, TPM2, HOXC6, IL7R, FABP7, IDH2, PACSIN3, PTPRE, HLA-DQA1, CEBPA, IL17RB, FAM171A1, CEACAM5, LGALS1, ASCL1, TP53, MUC2, APLP2, AGR2, PLPP2, PADI2, PDGFRL, BLNK, AMIGO2, CDKN1B,
CDH1, TNFAIP3, INSR, HEPH, PNMA8A, LITAF, MAP7, PLA2G7, ZBTB38, MCF2L, RARRES1, LEFTY1, LRP4, TCN1, ISYNA1, MMP7, SEMA4C, ABCB1, VAMP1, VIM, PARM1, BAX, MDFIC, PRKACA, GREB1,
PID1, NANS, COPS7A, SPOCK1, NDRG2, SNAP25, EOGT, ZBTB18, CRABP1, BPIFA1, PSCA, TESC, NFE2L3, RAP2A, MMP9, NR2F1, MYBL2, ADAM28, DGKZ, MUC5B, DPYSL3, FABP6, REG1B, PAFAH1B3, RFC5,
GTPBP8, CEACAM7, TIMP1, CD200, ACADVL, RAP1GAP2, FKBP14, MYBL1, MYCL, HIP1, INSIG1, GSPT2, FOXM1, GUCY2C, HS3ST1, ADAP1, CLDN3, GLB1L2, RPS4Y1, XYLT1, GPA33, RPS6KA1, DYRK4, MMP12, PYROXD1,
IFNGR1, SUB1, PRR7, SCGB2A1, ATP10B, CYRIA, RASSF2, KRT8, LSR, HLA-DOB, ST14, COTL1, MLF2, DSE, MS4A1, CD9, EPHB3, CALCA, PRKD3, WDTC1, LGMN, SORL1, LGALS4, TNFRSF10B, TMT1A,
MFAP5, LGR5, TMBIM6, FADS1, IL20RA, SPARC, PCCA, CDH3, ARNT2, CAMK2B, KLHDC8A, E2F2, CD1C, PCSK1N, TGFA, ELAPOR1, TOX3, CAPG, PRR5L, MTA1, PDE9A, OTUB1, DDAH1, NACC2, CMPK1,
SERPINF1, CLDN10, DRAM1, WNT5A, LINC00623, IKBKE, OAT, LGALS3, FAIM, CEP43, STAT3, PLCB4, PLAU, REG1A, CLEC10A, CREB3L1, PDZK1, SEMA5A, CTSZ, SPON2, NME4, IRF8, CARMIL1, TWF2, PNKP,
RAB29, NUCKS1, ANXA6, COL11A1, BMP7, TIMM17B, SCGB1D2, ADAMTS1, GSTT1, PRR15L, TNKS2, RAB20, ABHD11, CST3, MLXIP, ISOC2, CSPG5, LOXL1, ME3, GPR183, TLE2, PTGDR, MARCKSL1, TG, F3,
FAIM2, IRF6, GAL, GUSB, EHD3, TMEM255A, PPDPF, EPPK1, ARHGAP26, PAK3, SLC25A11, ERC1, GATA6, PRSS16, EFHD2, GREM1, RBM38, GZMB, KRT7, NT5DC2, GZMK, MPO, PLXNA1, VAV3, TST

Gene list: DPH5
diphthamide biosynthesis 5. This gene encodes a component of the diphthamide synthesis pathway. Diphthamide is a post-translationally modified histidine residue found only on translation elongation factor 2. It is conserved from archaebacteria to humans, and is targeted by diphtheria toxin and Pseudomonas exotoxin A to halt cellular protein synthesis. The yeast and Chinese hamster homologs of this protein catalyze the trimethylation of the histidine residue on elongation factor 2, resulting in a diphthine moiety that is subsequently amidated to yield diphthamide. Multiple transcript variants encoding different isoforms have been found for this gene. [provided by RefSeq, Jul 2008] (NCBI Entrez Gene Database, 51611)
Link: https://ncbi.nlm.nih.gov/gene/51611
